Gene set: Rd10 Transcriptome Analysis GSE56473 1
Species: Mus musculus
Database: Enrichr library RNAseq Automatic GEO Signatures Mouse
Study: GSE56473
Set type: genes differentially expressed between conditions of a GEO RNA-seq study

Up-regulated or higher (250):
Mtdh, Cers6, Metrn, N4bp2l2, Dio2, Tcf7, Zbtb38, Slc15a4, Rab43, Fnip2, Sox17, Knop1, Kmt2e, Ago4, Fam131a, Lcmt2, Srpx2, Hipk2, Pcdh15, Spc25, Nrf1, Hes1, Ppargc1b, Ppara, Acot6,
Sobp, Rbm45, AI464131, Grem1, GM9864, Sema4d, Dolk, Grin2b, Eif3j1, Il1rapl2, Dedd2, Drd1, Map1b, Lipa, Cfap54, Zfp282, Brd3, Bhlhe41, Filip1l, Tk1, Tjp3, Chrm3, Tshz1, Cdk5rap1, Phc2,
Fyttd1, Cntnap5a, Fam169b, Casz1, Gm28551, Utp18, Noct, Nudt15, Dcaf17, Foxq1, Kif20b, Postn, Plppr4, Kmt2c, Coa6, Prkar2a, Ythdf1, Commd5, Zbtb40, Mxd4, Nwd2, Rps2-ps10, Pabir2, Fam220a, Phospho1,
Id2, Pcdha7, Nanp, Rgs5, Stk17b, Cdk5r1, Gpank1, Efna3, Crlf3, She, N4bp2, Ehd4, Metap1d, Otop3, Gm2026, Hspa1b, Slc15a2, Uty, H2bc23, Hjurp, Xbp1, Ascl1, Bdnf, Cish, AA414768,
Clmn, Ubn1, Agbl2, Zfp973, Flt1, Foxn3, Tmem278, Pik3ca, Gm14322, Nudt11, Cbx6, Zfp704, Adgrf5, Grin3a, Sh3rf3, Arhgap31, Dnai3, Ptprb, Gm10288, Dpyd, Dnajb1, Adrb1, Txlng, Rps26-ps1, Mbd1,
Zbtb2, Potefam3b, Neurog2, Mark2, Fosl2, Adam19, Gm13889, Fgf10, Actr5, Rhpn2, Mfap1b, Pcdhgc5, Mapk4, Gm7546, Pla2g4b, Rrs1, Adra1a, B020004C17Rik, Zbtb16, Rilpl1, Rcan1, Irf2bpl, Gm5590, Jmjd7, Antkmt,
Lmo7, Skp2, Afdn, Haghl, Csmd1, Phactr1, Bcl10, Zbtb43, Sec23ip, Arl4d, Zc3h12a, Itga1, Hspa5, Mfng, Taf9, C4bp, Trim2, Pank2, Ptpn1, Tmcc3, Ciao3, Sox2, Socs7, Dnah9, Zfp965,
Nol4l, Fnip1, Acer1, Zfp667, Tll1, Arid5b, Nadsyn1, Map3k5, Rasl11b, Zswim6, Nab1, Zfp324, Klf13, Malsu1, Entrep1, Creb3l1, Tnfaip1, Dnajc3, Pelp1, Rcc2, Panx1, Ramp2, Arfgef3, Bptf, Smpd3,
Arid5a, Smad4, Nscme3l, Csgalnact1, Lxn, Vstm2a, Syt4, Igf1r, Ivd, Dhrs4, Hoxc9, Ankrd11, Tfcp2l1, Grm5, Angptl4, Gli2, Fam110a, Exoc8, Marcksl1, Hycc2, 1810055G02Rik, Rpusd1, Olfm4, Sfxn2, Rad51ap1,
Sall3, Unc13c, Gcnt4, Gm6563, Uba6, Tmem200a, Ppp1r16b, Lmf1, Zhx2, Gdf11, Grb10, Trim47, Arhgef39, Ddx3y, Manf, Hey1, Ubash3b, Gm15542, Pask, Xpo4, Lrrc8e, Pcdhb6, Bcl2l15, Mest, Creb1

Down-regulated or lower (250):
1700048O20Rik, AC149090.1, Ache, AI854703, Akip1, Aldh1a3, Alox12b, Ankrd16, Ankrd45, Aoc2, Ap5z1, Atxn1, Bkgd, Bmp3, Bst1, Bst2, Btc, Btrc, C4b, C4bp-ps1, C8g, Ca7, Cabyr, Cacna1s, Ccdc51,
Ccl25, Ccl27a, Ccnf, Cd209c, Cd2ap, Cd300lf, Cd59b, Cdc50c, Cdpf1, Cercam, CH25-588N10.2, Chchd2l2, Chlsn, Chst14, Clcf1, Cntln, Crb3, Csrp3, Dcst1, Dhcr7, Dnaaf19, Drc10, Dynlt2b, Ebf4, Efcab12,
Efs, Elovl1, Endov, Enkd1, Eno3, Nbl1, Erdr1x, Eri2, Fabp4, Fads1, Fermt3, Fjx1, Fra10ac1, Fuz, Gask1a, Gdpd3, Gltp, Gm10297, Gm10600, Gm11879, Gm13237, Gm13301, GM20390, Gm20605, Gm20683,
Gm2163, Gm21981, Gm3055, GM42688, Gm45140, Gm4750, Gm5478, Gm5859, Gm7887, Gpnmb, Gpr146, Gpr15lg, Grhpr, Grin3b, Gvin2, H2-D1, H2-K1, Hbb-bs, Hbb-bt, Hcrtr1, Hepacam, Hipk4, Ica1l, Idi1, Ifit3,
Ifit3b, Ifitm3, Ift70b, Il17rc, Inhbb, Insl5, Irgm1, Isl2, Josd2, Kash5, Kcnip3, Kctd11, Kif17, Kif18a, Klkb1, Kyat3, Ldlr, Lgals3bp, Lman1l, Lmo2, Loxl3, Lrrc56, Lyplal1, Map6d1, Mcm4,
Med8, Mfap2, Misp, Mks1, Mlh3, Mmp11, Mrm1, Myh7b, Nmi, Nagpa, Nanos2, Nat8f3, Nceh1, Neil2, Nemp2, Ngfr, Nsun3, Nsun6, Nxpe4, Ogg1, Oma1, Opn3, Osgin2, Parvg, Pcdha4,
Pcgf2, Pde6c, Pdyn, Pla2g4e, Plekha4, Plp2, Poll, Ppcdc, Ppwd1, Pram1, Prdm9, Primpol, Prss56, Pskh1, Ptpdc1, Lars1, Ptprn, Qtman, Rbm20, Rcor2, Recql5, Rgs20, Rhbdd3, Rhobtb1, Rigi,
Rimbp3, Rit1, Rnf32, RP23-389K5.5, RP24-77E13.4, Rps23rg1, Rtn4ip1, Scd1, Scfd1, Sgf29, Shfl, Sil1, Slc12a4, Slc14a1, Slc16a11, Slc46a3, Slc50a1, Slc68a1, Slc7a3, Smim24, Smyd5, Sntg1, Acat2, Spag8, Spata6,
Srebf1, Srpk3, Stat6, Stc2, Sult4a1, Sumf1, Sytl1, Tatdn1, Tcaf2, Tcea1-ps1, Tcea3, Tceanc, Tecrl, Tfr2, Tgfbr3l, Thbs3, Thumpd2, Ticam1, Tm7sf3, Tmem237, Tmem265, Tnfrsf13c, Tnfrsf1b, Tnfsf13, Tpcn2,
Tpk1, Tradd, Trarg1, Trim17, Trim45, Trmu, Trp53i13, Tti1, Ttll11, Ugcg, Wdr73, Wdr97, Xlr3a, Xlr3b, Zc3h6, Zcwpw2, Zdhhc14, Zdhhc15, Zfp354a, Zfp541, Zfp575, Zfp583, Zfp607b, Zfp995, Zkscan1
